Organism: Homo sapiens
Source: Enrichr library LINCS L1000 Chem Pert
Set type: genes differentially expressed after treatment with a drug or compound
Resource: https://clue.io/

Up-regulated or higher (31):
- ABCA4 (ATP binding cassette subfamily A member 4)
- AKR1A1 (aldo-keto reductase family 1 member A1)
- APOA1 (apolipoprotein A1)
- ASMT (acetylserotonin O-methyltransferase)
- ATP8B2 (ATPase phospholipid transporting 8B2)
- CASP10 (caspase 10)
- CDC25B (cell division cycle 25B)
- CDK10 (cyclin dependent kinase 10)
- COL6A1 (collagen type VI alpha 1 chain)
- DFFB (DNA fragmentation factor subunit beta)
- DHDDS (dehydrodolichyl diphosphate synthase subunit)
- DNAH6 (dynein axonemal heavy chain 6)
- DPP3 (dipeptidyl peptidase 3)
- DTNA (dystrobrevin alpha)
- ECEL1 (endothelin converting enzyme like 1)
- ELOVL6 (ELOVL fatty acid elongase 6)
- ERAL1 (Era like 12S mitochondrial rRNA chaperone 1)
- ETAA1 (ETAA1 activator of ATR kinase)
- FLJ42627 (uncharacterized LOC645644)
- GHR (growth hormone receptor)
- GRN (granulin precursor)
- HADHA (hydroxyacyl-CoA dehydrogenase trifunctional multienzyme complex subunit alpha)
- HLA-DMA (major histocompatibility complex, class II, DM alpha)
- HTR3A (5-hydroxytryptamine receptor 3A)
- ISL1 (ISL LIM homeobox 1)
- MEST (mesoderm specific transcript)
- NPRL2 (NPR2 like, GATOR1 complex subunit)
- PLCE1 (phospholipase C epsilon 1)
- TANK (TRAF family member associated NFKB activator)
- TBKBP1 (TBK1 binding protein 1)
- TLCD3A (TLC domain containing 3A)

Down-regulated or lower (19):
- ALDH7A1 (aldehyde dehydrogenase 7 family member A1)
- ARHGAP25 (Rho GTPase activating protein 25)
- BCR (BCR activator of RhoGEF and GTPase)
- BLMH (bleomycin hydrolase)
- CD33 (CD33 molecule)
- CEP135 (centrosomal protein 135)
- COPS7B (COP9 signalosome subunit 7B)
- CYP2A7 (cytochrome P450 family 2 subfamily A member 7)
- DICER1 (dicer 1, ribonuclease III)
- FHL1 (four and a half LIM domains 1)
- GABBR1 (gamma-aminobutyric acid type B receptor subunit 1)
- IGFBP1 (insulin like growth factor binding protein 1)
- KRIT1 (KRIT1 ankyrin repeat containing)
- KRT10 (keratin 10)
- MYL9 (myosin light chain 9)
- OXCT1 (3-oxoacid CoA-transferase 1)
- STAT5B (signal transducer and activator of transcription 5B)
- TBC1D1 (TBC1 domain family member 1)
- TM4SF1 (transmembrane 4 L six family member 1)

Set: CPC009 VCAP 6H-BRD-K49094915-10.0
